CPC009 A549 24H-BRD-K71489689-10.0
Homo sapiens, Enrichr library LINCS L1000 Chem Pert

Set type: genes differentially expressed after treatment with a drug or compound
Resource: https://clue.io/

Up-regulated or higher (53):
VIPAS39, ARHGAP19, CEP57, CLU, ATP6V1E1, CLTC, ENSA, GJB5, GAPVD1, ZWILCH, ZWINT, SNCA, CEP68, KCNH6, GFAP, ZSCAN2, CA14, CETN3, IFRD1, DPYSL4, HINT1, DEFB1, HMOX1, EPS8L1, ART3,
ADAMTS8, ZSCAN18, KAT7, DUSP26, PRY, P2RY2, ASAP2, MIA2, HCRT, CD24, CCNC, BNIP3, KRT31, ACSF2, CDK10, IGFBP1, CDH3, ANP32A, SH3BP5, H3C11, RC3H2, ECEL1, CEP85, ASCL1, PAK4,
C11orf71, ARG2, ADCY1

Down-regulated or lower (112):
- LOXL1 (lysyl oxidase like 1)
- HLTF (helicase like transcription factor)
- BECN1 (beclin 1)
- ARRB2 (arrestin beta 2)
- ZNF586 (zinc finger protein 586)
- DYNLL1 (dynein light chain LC8-type 1)
- GATA3 (GATA binding protein 3)
- CHD8 (chromodomain helicase DNA binding protein 8)
- DVL1 (dishevelled segment polarity protein 1)
- SATB1 (SATB homeobox 1)
- AK1 (adenylate kinase 1)
- FAM184A (family with sequence similarity 184 member A)
- PROM1 (prominin 1)
- MMP1 (matrix metallopeptidase 1)
- EML3 (EMAP like 3)
- LIN7A (lin-7 cell polarity scaffold A)
- CALCOCO1 (calcium binding and coiled-coil domain 1)
- ARSD (arylsulfatase D)
- GYPA (glycophorin A (MNS blood group))
- ALDOA (aldolase, fructose-bisphosphate A)
- CRCT1 (cysteine rich C-terminal 1)
- ACAP1 (ArfGAP with coiled-coil, ankyrin repeat and PH domains 1)
- CCKBR (cholecystokinin B receptor)
- BZW1 (basic leucine zipper and W2 domains 1)
- CLDN18 (claudin 18)
- VAT1 (vesicle amine transport 1)
- ENOPH1 (enolase-phosphatase 1)
- FPR2 (formyl peptide receptor 2)
- CLEC2B (C-type lectin domain family 2 member B)
- ERAP1 (endoplasmic reticulum aminopeptidase 1)
- CENPC (centromere protein C)
- BHLHE40 (basic helix-loop-helix family member e40)
- DOCK6 (dedicator of cytokinesis 6)
- HMBS (hydroxymethylbilane synthase)
- MISP (mitotic spindle positioning)
- LAMC3 (laminin subunit gamma 3)
- CGGBP1 (CGG triplet repeat binding protein 1)
- CMPK1 (cytidine/uridine monophosphate kinase 1)
- LAMA3 (laminin subunit alpha 3)
- CLOCK (clock circadian regulator)
- PAGR1 (PAXIP1 associated glutamate rich protein 1)
- IKBKE (inhibitor of nuclear factor kappa B kinase subunit epsilon)
- COPS7B (COP9 signalosome subunit 7B)
- EIF3B (eukaryotic translation initiation factor 3 subunit B)
- EVX1 (even-skipped homeobox 1)
- DBP (D-box binding PAR bZIP transcription factor)
- MIF (macrophage migration inhibitory factor)
- EPOR (erythropoietin receptor)
- KEAP1 (kelch like ECH associated protein 1)
- CASP3 (caspase 3)
- E2F2 (E2F transcription factor 2)
- BCL6 (BCL6 transcription repressor)
- RAC2 (Rac family small GTPase 2)
- ARHGEF17 (Rho guanine nucleotide exchange factor 17)
- COPS8 (COP9 signalosome subunit 8)
- CDC42EP1 (CDC42 effector protein 1)
- PSME2 (proteasome activator subunit 2)
- HNRNPH2 (heterogeneous nuclear ribonucleoprotein H2)
- ABCA1 (ATP binding cassette subfamily A member 1)
- CUL4A (cullin 4A)
- PLPBP (pyridoxal phosphate binding protein)
- CDK1 (cyclin dependent kinase 1)
- BTN3A3 (butyrophilin subfamily 3 member A3)
- ALDH9A1 (aldehyde dehydrogenase 9 family member A1)
- LINC00588 (long independently transcribed non-coding RNA 588)
- GALNT1 (polypeptide N-acetylgalactosaminyltransferase 1)
- FRZB (frizzled related protein)
- LINC01558 (long intergenic non-protein coding RNA 1558)
- NPRL2 (NPR2 like, GATOR1 complex subunit)
- EIF5A2 (eukaryotic translation initiation factor 5A2)
- FLAD1 (flavin adenine dinucleotide synthetase 1)
- ABCG1 (ATP binding cassette subfamily G member 1)
- NFE2L2 (NFE2 like bZIP transcription factor 2)
- LSR (lipolysis stimulated lipoprotein receptor)
- CLDN5 (claudin 5)
- AKR1C1 (aldo-keto reductase family 1 member C1)
- PLA2G4A (phospholipase A2 group IVA)
- TMEM258 (transmembrane protein 258)
- RSRP1 (arginine and serine rich protein 1)
- ATP5F1D (ATP synthase F1 subunit delta)
- TMEM109 (transmembrane protein 109)
- PPP2R5D (protein phosphatase 2 regulatory subunit B'delta)
- PGAP4 (post-GPI attachment to proteins GalNAc transferase 4)
- ACAT2 (acetyl-CoA acetyltransferase 2)
- GNAS (GNAS complex locus)
- NSUN6 (NOP2/Sun RNA methyltransferase 6)
- MAMLD1 (mastermind like domain containing 1)
- RAB3GAP1 (RAB3 GTPase activating protein catalytic subunit 1)
- HLF (HLF transcription factor, PAR bZIP family member)
- ATF7IP (activating transcription factor 7 interacting protein)
- ADSL (adenylosuccinate lyase)
- C6orf47 (chromosome 6 open reading frame 47)
- LMX1B (LIM homeobox transcription factor 1 beta)
- DPM3 (dolichyl-phosphate mannosyltransferase subunit 3, regulatory)
- DPT (dermatopontin)
- CXCR4 (C-X-C motif chemokine receptor 4)
- INPP1 (inositol polyphosphate-1-phosphatase)
- RXYLT1 (ribitol xylosyltransferase 1)
- FEZ2 (fasciculation and elongation protein zeta 2)
- PPWD1 (peptidylprolyl isomerase domain and WD repeat containing 1)
- CLEC1B (C-type lectin domain family 1 member B)
- IQGAP1 (IQ motif containing GTPase activating protein 1)
- APOE (apolipoprotein E)
- BTK (Bruton tyrosine kinase)
- DUSP4 (dual specificity phosphatase 4)
- CORO1A (coronin 1A)
- AKAP13 (A-kinase anchoring protein 13)
- BMS1 (BMS1 ribosome biogenesis factor)
- FDFT1 (farnesyl-diphosphate farnesyltransferase 1)
- BSPRY (B-box and SPRY domain containing)
- SMC4 (structural maintenance of chromosomes 4)
- TPD52L2 (TPD52 like 2)
